CPC009 VCAP 6H-citalopram hydrobromide-10.0
Homo sapiens, Enrichr library LINCS L1000 Chem Pert

Set type: genes differentially expressed after treatment with a drug or compound
Resource: https://clue.io/

Up-regulated or higher (28):
DUSP3, PGRMC1, CDC45, CCND3, CCDC144A, PHGDH, BTG3, CPNE6, GYPA, CA12, AP3S2, NTRK2, ARHGAP28, BRCA1, ASPN, PLS1, EHD3, DSG2, H4C4, DHDDS, IL16, CREM, TM9SF3, ARID1A, GNG5,
ATN1, CAST, ALDH18A1

Down-regulated or lower (19):
APMAP, ATF1, CALU, CDC14B, CUL5, DNAJC4, EID1, ENPP1, GPD2, HNRNPH3, KIF18B, LDB3, MTMR2, NFKBIE, NRP1, PDGFRL, PRB1, PTPRJ, RPAIN
